Set: Rimonabant
Species: Homo sapiens
Database: Enrichr library Proteomics Drug Atlas 2023
Set type: proteins whose abundance changes after treatment with a compound
Resource: https://www.nature.com/articles/s41587-022-01539-0

Up-regulated or higher (146):
- ADIPOR1 (adiponectin receptor 1)
- ALAS1 (5'-aminolevulinate synthase 1)
- ALDH1A1 (aldehyde dehydrogenase 1 family member A1)
- ANKH (ANKH inorganic pyrophosphate transport regulator)
- APOB (apolipoprotein B)
- ASNS (asparagine synthetase (glutamine-hydrolyzing))
- ATF1 (activating transcription factor 1)
- ATF6B (activating transcription factor 6 beta)
- ATP8B2 (ATPase phospholipid transporting 8B2)
- B9D1 (B9 domain containing 1)
- CALB2 (calbindin 2)
- CALM2 (calmodulin 2)
- CEBPZOS (CEBPZ opposite strand)
- CHKB (choline kinase beta)
- CKS2 (CDC28 protein kinase regulatory subunit 2)
- CLTA (clathrin light chain A)
- CNTLN (centlein)
- COA3 (cytochrome c oxidase assembly factor 3)
- COL13A1 (collagen type XIII alpha 1 chain)
- COL2A1 (collagen type II alpha 1 chain)
- COL7A1 (collagen type VII alpha 1 chain)
- CR2 (complement C3d receptor 2)
- DENND5A (DENN domain containing 5A)
- DESI2 (desumoylating isopeptidase 2)
- DHRS3 (dehydrogenase/reductase 3)
- DOHH (deoxyhypusine hydroxylase)
- DOLK (dolichol kinase)
- DRC4 (dynein regulatory complex subunit 4)
- DUS4L (dihydrouridine synthase 4 like)
- DYNLL2 (dynein light chain LC8-type 2)
- ELOB (elongin B)
- EMP3 (epithelial membrane protein 3 (MAM blood group))
- ENO1 (enolase 1)
- EPB41 (erythrocyte membrane protein band 4.1)
- ERP29 (endoplasmic reticulum protein 29)
- FAM219A (family with sequence similarity 219 member A)
- FAM234B (family with sequence similarity 234 member B)
- FAM241B (family with sequence similarity 241 member B)
- FDFT1 (farnesyl-diphosphate farnesyltransferase 1)
- FKRP (fukutin related protein)
- GDF15 (growth differentiation factor 15)
- GGT7 (gamma-glutamyltransferase 7)
- GLO1 (glyoxalase I)
- GTPBP2 (GTP binding protein 2)
- HMOX1 (heme oxygenase 1)
- IFRD1 (interferon related developmental regulator 1)
- IKZF5 (IKAROS family zinc finger 5)
- JDP2 (Jun dimerization protein 2)
- KIF21B (kinesin family member 21B)
- LAMA3 (laminin subunit alpha 3)
- LASP1 (LIM and SH3 protein 1)
- LDHD (lactate dehydrogenase D)
- LEPROTL1 (leptin receptor overlapping transcript like 1)
- LIPA (lipase A, lysosomal acid type)
- LMBRD1 (LMBR1 domain containing 1)
- LSM1 (LSM1 homolog, mRNA degradation associated)
- MARCKS (myristoylated alanine rich protein kinase C substrate)
- MATR3 (matrin 3)
- MBP (myelin basic protein)
- MCFD2 (multiple coagulation factor deficiency 2, ER cargo receptor complex subunit)
- MERTK (MER proto-oncogene, tyrosine kinase)
- MEST (mesoderm specific transcript)
- MPDU1 (mannose-P-dolichol utilization defect 1)
- MRPL34 (mitochondrial ribosomal protein L34)
- MRPL51 (mitochondrial ribosomal protein L51)
- MRPL57 (mitochondrial ribosomal protein L57)
- MT1X (metallothionein 1X)
- N4BP2L2 (NEDD4 binding protein 2 like 2)
- NFYB (nuclear transcription factor Y subunit beta)
- NHSL1 (NHS like 1)
- NIBAN1 (niban apoptosis regulator 1)
- NR1D2 (nuclear receptor subfamily 1 group D member 2)
- NR1H2 (nuclear receptor subfamily 1 group H member 2)
- NRM (nurim)
- NRP1 (neuropilin 1)
- NUP62 (nucleoporin 62)
- PAQR4 (progestin and adipoQ receptor family member 4)
- PCDH1 (protocadherin 1)
- PCK2 (phosphoenolpyruvate carboxykinase 2, mitochondrial)
- PDGFA (platelet derived growth factor subunit A)
- PDGFC (platelet derived growth factor C)
- PEX19 (peroxisomal biogenesis factor 19)
- PIK3C2B (phosphatidylinositol-4-phosphate 3-kinase catalytic subunit type 2 beta)
- PLAU (plasminogen activator, urokinase)
- PLEKHJ1 (pleckstrin homology domain containing J1)
- POLR2I (RNA polymerase II subunit I)
- PPFIBP1 (PPFIB scaffold protein 1)
- PRELID1 (PRELI domain containing 1)
- PRELID3B (PRELI domain containing 3B)
- PRRX2 (paired related homeobox 2)
- PSPH (phosphoserine phosphatase)
- RAD23A (RAD23 nucleotide excision repair protein A)
- RBCK1 (RANBP2-type and C3HC4-type zinc finger containing 1)
- REV1 (REV1 DNA directed polymerase)
- RFX7 (regulatory factor X7)
- RNF220 (ring finger protein 220)
- RPL26 (ribosomal protein L26)
- RPL34 (ribosomal protein L34)
- RPL36 (ribosomal protein L36)
- RPL36A (ribosomal protein L36a)
- SEL1L3 (SEL1L family member 3)
- SELENOF (selenoprotein F)
- SERINC5 (serine incorporator 5)
- SGTB (small glutamine rich tetratricopeptide repeat co-chaperone beta)
- SLC17A5 (solute carrier family 17 member 5)
- SLC25A30 (solute carrier family 25 member 30)
- SLC38A5 (solute carrier family 38 member 5)
- SLC43A2 (solute carrier family 43 member 2)
- SLC7A1 (solute carrier family 7 member 1)
- SLC7A11 (solute carrier family 7 member 11)
- SLC7A5 (solute carrier family 7 member 5)
- SLC7A6 (solute carrier family 7 member 6)
- SLFN5 (schlafen family member 5)
- SRPRB (SRP receptor subunit beta)
- SUPT7L (SPT7 like, STAGA complex subunit gamma)
- TCF7L2 (transcription factor 7 like 2)
- TFG (trafficking from ER to golgi regulator)
- TIMM10B (translocase of inner mitochondrial membrane 10B)
- TM7SF3 (transmembrane 7 superfamily member 3)
- TMEM41B (transmembrane protein 41B)
- TMEM98 (transmembrane protein 98)
- TNFRSF12A (TNF receptor superfamily member 12A)
- TNFRSF21 (TNF receptor superfamily member 21)
- TNNC2 (troponin C2, fast skeletal type)
- TOP1MT (DNA topoisomerase I mitochondrial)
- TOX2 (TOX high mobility group box family member 2)
- TRIAP1 (TP53 regulated inhibitor of apoptosis 1)
- TRIB3 (tribbles pseudokinase 3)
- TSPOAP1 (TSPO associated protein 1)
- TSR2 (TSR2 ribosome maturation factor)
- TTC31 (tetratricopeptide repeat domain 31)
- UPP1 (uridine phosphorylase 1)
- USB1 (U6 snRNA biogenesis phosphodiesterase 1)
- VMA21 (vacuolar ATPase assembly factor VMA21)
- VPS13A (vacuolar protein sorting 13 homolog A)
- ZMYM5 (zinc finger MYM-type containing 5)
- ZNF22 (zinc finger protein 22)
- ZNF225 (zinc finger protein 225)
- ZNF226 (zinc finger protein 226)
- ZNF35 (zinc finger protein 35)
- ZNF362 (zinc finger protein 362)
- ZNF397 (zinc finger protein 397)
- ZNF446 (zinc finger protein 446)
- ZNF564 (zinc finger protein 564)
- ZNF652 (zinc finger protein 652)
- ZSCAN26 (zinc finger and SCAN domain containing 26)

Down-regulated or lower (143):
ABCB1, ABHD18, ADAM19, APOBEC3D, ARHGAP44, ARMC7, ARSK, ASPHD2, ASPM, BCL7A, BORCS5, CA8, CALU, CBR1, CD274, CDKN1C, CEP55, COMMD9, COQ10B, COQ7, COX10, CREG1, CRYM, CYP24A1, DBF4,
DES, DHDDS, DHRS2, DIPK1B, DNAJC1, DSTYK, ENDOG, ETS1, FAM124A, FAM171A1, FBXL3, FGFBP1, FKBP1A, FNIP1, FUNDC1, FUT1, GALNT14, GALNT18, GAS2L3, GID8, GNB5, GRTP1, HDAC5, HGH1, HIPK2,
HMGCS1, HPCAL4, HS6ST1, HSBP1, HSD11B2, HSH2D, IFITM3, INPP5J, JMJD4, KCTD17, KCTD21, LINGO1, LRFN1, LRRC28, LYST, MAGEA2, MCOLN2, MED7, MRAS, MYORG, NCAM1, NCBP2AS2, NDUFAB1, NDUFB8, NEU1,
NLGN2, NOVA1, NUS1, OTULINL, PANK3, PCGF6, PCLO, PDE2A, PEX14, PIP4P2, PJA2, PKM, PLK2, POMT2, PRIMPOL, PROS1, PRXL2C, PTPMT1, PUM2, RAB33B, RAD51, RAP2C, RAPGEF5, RASSF8, RCAN3,
RGN, RNASET2, RNF145, RNF185, SCD, SDF2, SDHAF3, SEH1L, SFI1, SGMS2, SHCBP1, SLC16A7, SLC45A4, SP110, SPATA2L, SUMO1, SYTL2, TCTN1, TFAP2C, TMC4, TMC5, TMCC1, TMED3, TMEM161A, TMEM205,
TMEM230, TMEM259, TMPPE, TMX2, TOR4A, TSPAN5, TTC8, TTLL4, UBE2C, UBQLN4, ULBP3, VSNL1, XDH, YIF1B, ZBED8L, ZNF124, ZNF580, ZRANB1
